Set: Gaucher Renders Viral Cns GSE142485 2
Species: Mus musculus
Database: Enrichr library RNAseq Automatic GEO Signatures Mouse
Study: GSE142485
Set type: genes differentially expressed between conditions of a GEO RNA-seq study

Up-regulated or higher (250):
9930111J21Rik2, AB124611, Adar, Aida, Aif1, Apobec3, Apod, Apol6, Apol9a, Apol9b, Arhgdib, Arpc1b, Axl, B2m, Bak1, Bst2, C1ra, C3, C4b, Casp1, Casp8, Ccl12, Ccr5, Cd180, Cd274,
Cd52, Cd53, Cd72, Cebpd, Cfb, Clic1, Cmpk2, Cnn3, Cp, Ctsc, Ctss, Ctsz, Cxcl10, Cxcl16, Cyba, Daxx, Ddx60, Dhx58, Dtx3l, Eif2ak2, Epsti1, Erap1, F830016B08Rik, Fcgr1, Fcgr2b,
Fermt3, Fgl2, Gbp2, Gbp3, Gbp4, Gbp5, Gbp6, Gbp7, Gbp9, Gfap, Glipr2, Gm43302, Gm43802, Gm5537, Gm6548, Grn, Gsdmd, Gvin4, H2-D1, H2-K1, H2-M3, H2-Q4, H2-Q6, H2-Q7, H2-T10,
H2-T22, H2-T23, Hck, Hcls1, Helz2, Herc6, Hmgb2, Icam1, Ifi27l2a, Ifi30, Ifi35, Ifi44, Ifi47, Ifih1, Ifit1, Ifit2, Ifit3, Ifit3b, Ifitm3, Igtp, Iigp1, Iigp1c, Il10ra, Il12rb1, Il18bp,
Inpp5d, Irf1, Irf2, Irf7, Irf8, Irf9, Irgm1, Irgm2, Isg15, Isg20, Itgax, Itgb2, Kars1, Lacc1, Lamp2, Lcp2, Lgals3bp, Lgals9, Lsp1, Ly6a, Ly6e, Lyn, Mitd1, Mlkl, Mov10,
Mpeg1, Ms4a6b, Msn, Mvp, Mx1, Mx2, Myl12a, Nmi, Myo1g, Nampt, Ncf1, Nckap1l, Nlrc5, Npc2, Oas1a, Oas1b, Oas2, Oas3, Oasl2, Ogfr, Osmr, Parp10, Parp11, Parp12, Parp14,
Parp3, Parp9, Pdpn, Phf11d, Plek, Plekha4, Pml, Pnp, Pnpt1, Ppp1r18, Psmb10, Psmb8, Psmb9, Psme1, Psme2, Ptpn6, Ptprc, Rac2, Rap1b, Rasa4, Rgs1, Rhoc, Rigi, Rnf114, Rnf213,
Rps5, Rrbp1, Rsad2, Rtp4, S100a11, S100a6, Samd9l, Samhd1, Sat1, Serpina3g, Serpina3i, Serpina3n, Serpinb9, Serping1, Sh3bp2, Shisa5, Slamf7, Slfn1, Slfn2, Slfn8, Xdh, Sp100, Sp110, Spata13, Stat1,
Stat2, Stat3, Tagln2, Tap1, Tap2, Tapbp, Tapbpl, Tcirg1, Tgfbi, Tgm2, Tgtp1, Tlr2, Tlr3, Tmem106a, Tmem140, Tmem184b, Tnfsf10, Tor1aip1, Tor1aip2, Tor3a, Lcp1, Trafd1, Trex1, Trf, Trim12a,
Trim12c, Trim14, Trim21, Trim25, Trim26, Trim30a, Trim30d, Trim34a, Trim56, Tspo, Uba7, Ubd, Ube2l6, Unc93b1, Usp18, Vasp, Vav1, Vcam1, Vim, Vwa5a, Xaf1, Zbp1, Zc3hav1, Zfas1, Znfx1

Down-regulated or lower (250):
Abhd3, Ryr1, Adgrl1, Gkn3, Plcxd2, Shisa9, S100b, Psd2, Vstm2l, Fam131a, Atxn7l2, Kcng1, Scube1, Plch2, Cmtm5, Begain, Bcan, Grhpr, Unc13a, Caskin1, Ankrd13d, Ano8, Pgm2l1, Mllt11, Ttr,
L3mbtl1, Lmtk3, Sema4g, Fbxl16, Vwa5b2, Pak5, Zfyve28, Gm20683, Far2, Tlcd1, Septin5, Metrn, Adam22, Kifc2, Cacng2, Tmem91, Col11a1, Ephb6, Map6d1, Camk2n2, Doc2a, Gria4, Gpm6b, Ntm, Luzp2,
Ajm1, Chd3, Rasgrp2, Ltbp4, Rapgefl1, Slc24a2, P3h3, Hes5, Slc22a8, Ablim3, Gja1, Srebf2, Ntrk2, Sort1, Sfxn5, Ntsr2, Asic1, Cpne9, Csdc2, Shank1, mt-Nd4, Cldn10, Ptprt, Nrxn2, Olfm2,
Adam11, Scrt1, Paqr6, Igsf21, Tlcd3b, Efnb3, Grm4, Myoc, Ednrb, Carmil3, Slc40a1, Tspoap1, Ptprs, Akap5, Mpp2, Clstn1, Rhbdl1, Asrgl1, Chd5, Gpld1, Trib2, Rtn4r, Rassf3, Slc4a3, Psd,
Mrc1, Ankrd24, Diras2, Rnf112, Camk2b, Dhcr24, Aifm3, Dio2, Gprc5b, Slc7a10, Golga7b, Tmem25, Aldh5a1, Stx1a, Fcrl2, P2ry12, Slc6a2, Cnpy1, Ccp110, B4galt2, Snhg11, Tmem121b, Syngr1, Slc39a12, Bend6,
Kmt5c, Slc25a23, Nrip3, Opcml, Mgat5b, Tmem145, Map1lc3a, Tpcn1, Efhd1, Ndrg3, Ngef, Igdcc4, 2310022B05Rik, Slc6a1, Cacna2d2, Homer2, Nek1, Mfge8, Adamts10, Pitpnc1, Coro6, Slc1a2, Pitpnm3, Mturn, Tle2,
Srcin1, Elovl6, Slc30a10, Fjx1, Cygb, Fat3, Syt3, Nkain4, Phf24, Cacna2d1, Strbp, Enpp2, Med12l, Lin7b, Prpf40b, Bbln, B3gat1, Tmem229a, Prmt8, Nrbp2, Gm10600, Tmeff1, Klhl17, Prkcb, Ptprd,
Adam23, Slc4a4, Scn8a, Tmem181a, Plppr3, Cbln1, Tm7sf2, Gls, Scd2, Celsr3, Map4k2, Tspan7, Atp1a2, Cacng4, Celsr2, Adcy1, Pcdhga8, Tmem184c, mt-Nd5, L1cam, AI464131, Hipk4, Fcho1, Ppfia3, Nat8l,
Gm28438, Kcnh2, Phkg1, Pygm, Crhr1, Ttyh1, Cttnbp2, Fgf11, Plk5, Lpcat4, Tspan2, Shc2, Sez6, Mpped1, Ppp1r3g, Zdhhc8, Necab3, Epha8, Arhgap33, Fxyd7, Kcnj11, Htr2c, Abcc8, Rnft2, Rnf208,
Gm14391, Slc6a11, Shank3, Ccl27a, Pld3, Appl2, Sema6c, Atp2b2, Tmem63b, Rab11fip4, Dlgap3, mt-Nd4l, Matk, Rgl2, Fndc5, Gpr153, Tagln3, mt-Nd1, Ltbp3, Fam171a2, Syt7, Gpr26, Grin2c, Gng7, Pllp
